Gene list: PLEKHO1
Species: Homo sapiens
Database: Harmonizome dataset CM4AI KOLF21J CRISPRi Gene Perturbation Atlas
Description: pleckstrin homology domain containing, family O member 1.  (NCBI Entrez Gene Database, 51177)
Set type: gene perturbation
Association: gene-gene perturbation associations by differential expression of gene A following perturbation of gene B
Measurement: gene expression by RNA-seq

Increased expression (239):
PLA1A, LHX5, SLC38A8, CCN6, ANGPTL6, LAMP3, HSD17B13, KCNS1, TMPRSS15, EIF3CL, ACVRL1, SP100, CRYBB2, CCR9, ADH6, TLDC2, LOC124903233, SGPP2, SKOR2, KCNK4, COX7B2, ORM2, CST11, CARD18, CRYAA,
PLA2G4E, LOXL4, FGL2, CX3CL1, SDR9C7, CTRC, SIGLECL1, TRH, SLC26A1, SLC5A1, SLFN11, LAPTM5, TSSK4, FGL1, TNNI2, BHMT2, SPAG8, SULT6B1, SPACA5, TDO2, KIAA1755, EPHB3, KRTAP5-2, KCNJ5, TREML1,
WNT8B, SOX14, WT1, PAX9, OLIG3, CEP295NL, BIRC6, GNAT3, GNG13, DDX53, SPATA31H1, PHF24, HBG1, HAO2, MCHR1, IQCF3, CYLC2, RDH8, COXFA4L3, FOXC1, FCMR, STING1, G6PC1, FOXL3, AKAIN1,
H3C3, EZHIP, CCDC188, CFAP276, ARMH2, GARIN1A, SPDYE9, SOFU1, GPR37L1, LY6H, TFEC, IL6, POLR2E, NR1I3, SAXO3, PCDHA3, ATP13A4, P2RY6, RNF151, GPR6, APOBEC1, BARHL1, KHDC1L, OSTN, CNTN5,
GPR85, PNPLA1, LRRC72, OPN5, RGS21, MS4A13, PRR4, SLCO1B3, A3GALT2, PAGE2B, TIGD6, MKRN3, CARNS1, NIPAL4, POTEI, SPATA4, HUS1B, ALDH3B2, PCDHGA2, MIOX, KCNV1, ITGB7, CYP1A1, DBX2, DNAJC22,
NACA2, PLSCR2, CLIC3, WFIKKN2, MRLN, ERICH4, TESPA1, SMIM22, PLA2G4D, AQP8, GPR50, TOPAZ1, DHRS7C, FLG2, CRYBA1, ETV3L, WNT2, MAGEC3, NPC1L1, FKBP1C, PITX3, ZC2HC1B, SRD5A2, MEIG1, RNASE6,
GOLGA8M, LY6G6C, ERAP2, ANGPTL3, IL25, GCOM1, RHAG, DUOXA1, IL10RA, LRRC31, MAGEA12, TH, NCR3, FCAR, ERVV-2, POU4F1, SPNS3, KCNA5, SLX1B, OR52N1, MARCHF8, BPIFC, MDP1, PAGE4, ACAD11,
MRPL33, U2AF2, DNAJC9, ACP6, DPY30, DLGAP4, PRKD1, RASAL2, CNTN2, KDELR3, TRIB2, CADPS, ZNF747, APOM, IMPDH2, DPAGT1, NINL, CRISPLD1, AURKC, ORC5, CADPS2, ARG1, ISL2, FATE1, OR56B1,
IL12RB2, RFC4, ZNF808, CAPN9, IGFL2, PHACTR2, CRTC1, HDHD2, CDKN2D, MICALL2, POLR2D, RAD54B, RSPH10B, SDAD1, RBM22, ATG16L2, UBE3D, PLCE1, CRIP1, GULP1, TBL1X, UTP4, ARMCX6, DCAF15, KNSTRN,
JADE3, EVI5, GFOD2, PEX10, GHDC, KIAA1549, TGFBR3L, VPS9D1, CRB3, CCDC186, TRABD2B, BCL11A, TIMM8B, TMEM158

Decreased expression (106):
CPLANE2, PRELP, RP1L1, CDH1, KLRK1, PLGLB1, SLC39A5, TDRD9, TRPC5OS, GCM2, STAP1, SGCG, TMC2, FPR1, CLIP4, RTL9, DEPP1, H3C1, ERVW-1, OTOF, SLC1A2, MYL10, LRRC73, CELA2A, HAPLN1,
UBE2L5, APOH, S100Z, IL1A, PPP1R14C, BDKRB1, DAPL1, GRIN1, ITGB3, TMEM139, ARHGAP40, ZBTB7A, CLRN1, COMMD2, PRKAG1, HDGF, FCHO1, TMEM134, PMM2, KCTD21, PCK2, ZFP2, GHRL, ZBTB26, COX6B2,
APBB3, MYO7A, SLC35F1, INVS, SUSD1, ZKSCAN8, PRPF40B, LTBP2, KCNK10, CLCN5, TRMT1L, TSLIG1, HLA-A, CDO1, NUP210, EEF1A2, GLP1R, BTN3A3, TOR4A, LOC122539214, UPK3A, UCHL5, DOLPP1, SMARCA4, PPP2CB,
ZNF148, RPGRIP1, CRYBA4, PPP4R4, PGAM1, KRCC1, PTPRB, CD248, CD1D, ERLEC1, MRPL39, SURF2, INPP4A, ARFGEF2, SYDE2, LSM12, RRP12, ZNF780B, ZDHHC2, PLXNA3, DUSP6, DRAXIN, VWA3A, PODXL2, DEF6,
LUC7L3, ANKRD42, SSNA1, PTPN1, HIP1, ACTG2
